CHERP
Homo sapiens, CM4AI KOLF21J CRISPRi Gene Perturbation Atlas, Harmonizome

Up-regulated genes (370):
ABCA10, ABCC2, ABCD1, ABHD4, ACCS, ACHE, ACOT2, ACSM3, ACTA2, ACTG2, ADCK2, ADGRG1, ADRA2B, ADRA2C, ADRB3, AGA, AIP, AK8, AMH, ANGPTL4, ANKDD1B, ANKRD42, ARHGAP33, ARHGAP40, ASB9,
ATP1A1, ATP2B2, ATP4A, BATF2, BBS10, BCDIN3D, BCO1, BEND6, BIK, BIRC5, BLOC1S3, BMI1, BOLL, BRSK2, C10orf88, C16orf89, C19orf84, C1QTNF7, C20orf203, C3, C3orf18, C5AR1, CALCRL, CAPN3, CASP10,
CASTOR1, CBFA2T3, CBLN1, CC2D2B, CCDC12, CCDC191, CCDC39, CCPG1, CD247, CD36, CD37, CD48, CFAP126, CFAP221, CFAP58, CHIT1, CLCN7, CLDN22, CLEC2L, CLEC4G, CLIC5, CMKLR1, CNBD2, CNGA1, CNGA4,
CNTN3, CNTNAP3C, COL15A1, COL17A1, COLEC11, CPNE9, CRYGN, CRYGS, CRYL1, CSGALNACT1, CSNK1G1, CSRP1, CTDSP1, CYB5R1, CYP3A4, CYP3A5, CYP4Z1, CYSRT1, DCDC1, DHRS2, DLL4, DNAI1, DNAJC28, DPPA2, DRAM1,
DUSP29, DXO, EBI3, EDAR, EDN2, EFCAB7, ELF4, ELFN2, EMP2, ENG, ENPP3, EPAS1, ERCC6L, ERVW-1, ETV3, EVL, EXOC3L2, FAABTP, FAS, FBXO32, FBXO4, FBXW12, FCHSD2, FER1L5, FGF14,
FLT4, FOSL1, FOXP2, FRMPD1, FSD2, FTCD, FYB2, GARIN2, GAS2L1, GCM2, GLDN, GLI1, GLI4, GP6, GPA33, GPR108, GPR26, GRIA1, GRK1, H1-1, H2AC1, H2BC12, H3-7, H3C8, H4C11,
H4C9, HAPSTR2, HAUS5, HDAC10, HFE, HIP1R, HMGCLL1, HNMT, IER3, IFI27L2, IFIH1, IGFBP5, IGSF5, IL13RA1, IQANK1, IQCN, IRF2BP1, IRF7, JAG2, JHY, KANSL3, KBTBD3, KCND3, KCTD11, KLB,
KLF16, KLHDC8B, KLHL21, KLHL31, KMT5C, LAMP3, LAT, LDHA, LECT2, LMO2, LOC122526780, LPAR6, LRRC39, MAMDC4, MAOB, MAP6, MAPK15, MARCHF11, MARCHF2, MASP2, MBOAT1, MCAT, MDGA1, MESP2, MIA3,
MIF4GD, MMD2, MOB3B, MOB3C, MPP3, MPP4, MPZL2, MTTP, MUC17, MUC4, MX1, MYH8, MYL7, MYLK, NABP1, NAGS, NANOGP8, NANP, NCAN, NDNF, NDUFA8, NELL1, NEURL4, NFKBIE, NFKBIL1,
NLRC4, NLRP1, NME8, NNMT, NOMO3, NOSTRIN, NOXRED1, NPIPB7, NPR1, NRP1, NUDT8, NUTM1, NWD2, OR2F1, OR51M1, OR52A5, OVCH1, OVCH2, P2RY13, PBX4, PCDHB16, PCDHGA8, PCP2, PDE2A, PDK2,
PDZRN3, PGBD4, PIERCE2, PITX3, PKHD1L1, PLA2G12B, PLA2G4B, PLAC8L1, PLD1, PLEKHF1, PLIN1, PLIN5, PLXNA3, PLXNA4, PMS2, PNPLA7, PPARGC1A, PPP2R2C, PRKCD, PTGER3, PTPN22, PTPRB, RABEP2, RAD51C, RAI2,
RAPSN, RASAL2, RBM3, RENBP, RGL3, RGPD8, RIN3, RIPPLY2, RNF180, RNPEPL1, RPRML, RRAS, RTL4, RTN2, RUMY2, RUMY4, SCN4A, SCTR, SCUBE1, SEC31B, SEC61A1, SERF1A, SFR1, SH3RF3, SHLD3,
SIRT4, SIX3, SLC24A1, SLC25A18, SLC25A41, SLC36A2, SLC4A9, SMG7, SMIM38, SMN2, SMPD2, SNCA, SOWAHD, SOX21, SPA17, SPAM1, SPARCL1, SPATA16, SPATA22, SPDYE21, SPEF1, SPMIP2, SSC4D, ST8SIA5, STK25,
SUSD4, TAC1, TAS1R1, TAS2R19, TBC1D10A, TBC1D25, TDRD5, TDRD6, TENT5D, TERB1, TFAP2E, TIMP4, TINAGL1, TMEM121B, TMEM272, TMEM81, TMEM98, TMOD2, TNFRSF13C, TNIP2, TRIAP1, TRIB3, TRIM35, TRIM54, TSEN15,
TSLP, TTC16, TWIST2, TXLNB, UPK1B, USF1, VDR, VSTM2B, WASHC3, WFIKKN1, WNT4, ZBTB25, ZBTB32, ZBTB33, ZNF185, ZNF223, ZNF460, ZNF620, ZNF705D, ZNF853
